Set: Fluvoxamine (maleate)_NCI-H1792
Species: Homo sapiens
Database: Harmonizome dataset Tahoe Therapeutics Tahoe 100M Perturbation Atlas
Description: Fluvoxamine (maleate) perturbation in NCI-H1792 cell line (Tahoe Therapeutics)
Set type: drug perturbation
Association: gene-drug perturbation associations by differential expression of gene following drug perturbation
Measurement: gene expression by RNA-seq

Increased expression (100):
AKAP12, SIPA1L1, SMAD3, HIVEP2, PCBP2, DSCAM, BASP1, CD55, ARHGAP5, NAV2, KDM2A, CD44, MYC, ELL2, FTH1, ZNF638, CTNND1, PALM2AKAP2, KYNU, ZEB2, NTN4, BACE2, LHFPL2, SFTPA2, NR3C1,
IL1R1, FHIP1A, GOLGA4, KSR1, TGM2, DOCK5, PPFIBP1, HNRNPA1, RFFL, ABTB2, ZBTB38, SOD2, RHCG, ADAMTS14, ECE1, KDM3A, EEF2, SRRM2, GFPT2, MAFK, EZR, USP47, ADD3, ANGPTL4, MYH9,
GPCPD1, FBXL13, PMEPA1, ZNRF1, IFI44L, LAMA4, NAMPT, CHD1, B4GALT5, RNF24, SKAP2, HIF1A, VEGFA, DUSP16, RARB, CCSER1, HSP90AB1, ANKRD36, RB1CC1, DOCK4, NPM1, SYAP1, AMPD3, ATP2B1, STRN3,
SLC7A2, NFATC2, LIFR, TPR, ANKRD36C, PALLD, CEP250, DUSP10, OTUD7B, ZC3H12C, UTRN, PAPOLA, DPYSL3, FBXO32, KIAA1217, PICALM, ARRDC3, APP, CAMK2D, SHB, STK38L, SLC6A6, YTHDC1, PELI1, ARHGAP21

Decreased expression (100):
- FN1 (fibronectin 1)
- PDE4D (phosphodiesterase 4D)
- SDK1 (sidekick cell adhesion molecule 1)
- CDH13 (cadherin 13)
- GAPDH (glyceraldehyde-3-phosphate dehydrogenase)
- AGAP1 (ArfGAP with GTPase domain, ankyrin repeat and PH domain 1)
- ITPR1 (inositol 1,4,5-trisphosphate receptor type 1)
- PSD3 (pleckstrin and Sec7 domain containing 3)
- CXCL8 (C-X-C motif chemokine ligand 8)
- APBB2 (amyloid beta precursor protein binding family B member 2)
- DPYD (dihydropyrimidine dehydrogenase)
- HMGA2 (high mobility group AT-hook 2)
- CAMK1D (calcium/calmodulin dependent protein kinase ID)
- LOX (lysyl oxidase)
- MTSS1 (MTSS I-BAR domain containing 1)
- RABGEF1 (RAB guanine nucleotide exchange factor 1)
- TMSB10 (thymosin beta 10)
- NRG1 (neuregulin 1)
- MSRB3 (methionine sulfoxide reductase B3)
- PTGS2 (prostaglandin-endoperoxide synthase 2)
- MECOM (MDS1 and EVI1 complex locus)
- GPC6 (glypican 6)
- TAS2R14 (taste 2 receptor member 14)
- EFNA5 (ephrin A5)
- CDK14 (cyclin dependent kinase 14)
- OXR1 (oxidation resistance 1)
- SERPINE1 (serpin family E member 1)
- MAML3 (mastermind like transcriptional coactivator 3)
- SRGAP1 (SLIT-ROBO Rho GTPase activating protein 1)
- MEF2A (myocyte enhancer factor 2A)
- DIAPH2 (diaphanous related formin 2)
- ADAMTS6 (ADAM metallopeptidase with thrombospondin type 1 motif 6)
- ZNF804A (zinc finger protein 804A)
- TFPI2 (tissue factor pathway inhibitor 2)
- TBC1D22A (TBC1 domain family member 22A)
- STC1 (stanniocalcin 1)
- DST (dystonin)
- P4HB (prolyl 4-hydroxylase subunit beta)
- IMMP2L (inner mitochondrial membrane peptidase subunit 2)
- USP34 (ubiquitin specific peptidase 34)
- POTEF (POTE ankyrin domain family member F)
- ANTXR2 (ANTXR cell adhesion molecule 2)
- RAI14 (retinoic acid induced 14)
- SERPINE2 (serpin family E member 2)
- TMTC1 (transmembrane O-mannosyltransferase targeting cadherins 1)
- SEMA3A (semaphorin 3A)
- ANK3 (ankyrin 3)
- EGR1 (early growth response 1)
- EFCAB13 (EF-hand calcium binding domain 13)
- UBE2E2 (ubiquitin conjugating enzyme E2 E2)
- DLG1 (discs large MAGUK scaffold protein 1)
- FAM20C (FAM20C golgi associated secretory pathway kinase)
- SUPT3H (SPT3 homolog, SAGA and STAGA complex component)
- PTPN12 (protein tyrosine phosphatase non-receptor type 12)
- SCD (stearoyl-CoA desaturase)
- ASAP1 (ArfGAP with SH3 domain, ankyrin repeat and PH domain 1)
- RBMS3 (RNA binding motif single stranded interacting protein 3)
- CFAP20DC (CFAP20 domain containing)
- HDAC4 (histone deacetylase 4)
- ATXN1 (ataxin 1)
- S100A6 (S100 calcium binding protein A6)
- CUX1 (cut like homeobox 1)
- TRPS1 (transcriptional repressor GATA binding 1)
- LRMDA (leucine rich melanocyte differentiation associated)
- FBN1 (fibrillin 1)
- CLMP (CXADR like cell adhesion molecule)
- DNER (delta/notch like EGF repeat containing)
- BTBD9 (BTB domain containing 9)
- GNB1 (G protein subunit beta 1)
- NAV3 (neuron navigator 3)
- MTHFD1L (methylenetetrahydrofolate dehydrogenase (NADP+ dependent) 1 like)
- ATG7 (autophagy related 7)
- PRR16 (proline rich 16)
- GALNT18 (polypeptide N-acetylgalactosaminyltransferase 18)
- COL12A1 (collagen type XII alpha 1 chain)
- ITGB3 (integrin subunit beta 3)
- NAV1 (neuron navigator 1)
- VCL (vinculin)
- FUT8 (fucosyltransferase 8)
- DDIT3 (DNA damage inducible transcript 3)
- BMPR2 (bone morphogenetic protein receptor type 2)
- IGFBP3 (insulin like growth factor binding protein 3)
- RAD51B (RAD51 paralog B)
- PRRX1 (paired related homeobox 1)
- OSMR (oncostatin M receptor)
- TMEM165 (transmembrane protein 165)
- ZMYND8 (zinc finger MYND-type containing 8)
- NLK (nemo like kinase)
- FTL (ferritin light chain)
- KMT2C (lysine methyltransferase 2C)
- DTNA (dystrobrevin alpha)
- STAT1 (signal transducer and activator of transcription 1)
- GBE1 (1,4-alpha-glucan branching enzyme 1)
- SLC5A3 (solute carrier family 5 member 3)
- ABCA6 (ATP binding cassette subfamily A member 6)
- RICTOR (RPTOR independent companion of MTOR complex 2)
- ENOSF1 (enolase superfamily member 1)
- ZBTB20 (zinc finger and BTB domain containing 20)
- ERN1 (endoplasmic reticulum to nucleus signaling 1)
- CACNA2D1 (calcium voltage-gated channel auxiliary subunit alpha2delta 1)
